# A549 TG101209 100NM 24H

Organism: Homo sapiens
Source: Enrichr library Sciplex Drug Perturbation Signatures 2025
Set type: genes differentially expressed after treatment with a drug or compound
Resource: https://jaspar.elixir.no/

Up-regulated or higher (500):
SHLD2, PCYOX1, GRIN2B, SAE1, SLC7A11, PDXK, SCARB1, H3-3B, ROCK2, SMIM44, AKR1C2, VIM, CAP1, RSL1D1, WWTR1, ALDH1A1, FLNA, PSMD1, STAU2, BARD1, UBTF, CTNNA1, CUL2, AP1G1, SLC12A2,
PALB2, ATM, FAM13A, CA12, DOCK5, AKR1C1, SLC7A5, EPRS1, BCAS4, TBL1X, RPAIN, CADM1, AHCTF1, DOCK7, RPS3, AKR1C3, FANCI, QRICH1, PABPC1, HSPBP1, KDM2A, CSDE1, PKM, NOL11, IDH3B,
SEC24B, GPC1, SERTAD2, KIRREL3, UBE2Q2, ENAH, MUSK, GNL3L, YME1L1, SPATS2, METTL15, GGCX, SERPINA2, LAMP1, MAVS, PSMD12, GXYLT1, MSH6, PDE4D, DHX33, INO80, SNRPA, ACTN1, CYP2R1, DST,
NRCAM, ZFHX3, CMIP, CCNI, VEZT, TAOK3, UTRN, SMC4, TRIOBP, PSMC6, GPATCH4, ITPK1, MIS18BP1, ZNF207, MAP3K21, VCP, TUSC3, AREG, POLR2L, WDR18, ITFG1, KRT7, RPL13A, SSH2, BRCA2,
RTN4, BRCA1, CCAR1, MARK2, PRDX1, BTBD7, TGFB2, HERC4, RPL27A, JAK1, CENPF, CHLSN, USP1, YIF1B, RPL37A, FARSA, TPX2, TANGO6, UBL4A, CAPNS1, PHIP, RPS18, PLCH1, NAP1L1, IER3,
GINS1, TAX1BP1, ZKSCAN1, RPL35, ZXDC, CLTC, CDK6, NUFIP2, ALDH3A1, C2CD3, BSG, CLDN2, EIF3A, IFT81, DNAJA1, RPL19, TSPO, TKT, NSMCE2, ARHGAP5, CKAP5, EPB41, MRPS25, TPT1, PRKDC,
RPL7A, BLM, AUP1, PDPR, COX8A, PRICKLE2, ALCAM, SUMF2, SERPINE1, SNX24, DDX6, PM20D1, DYRK1A, ACTG1, PHB2, SLC1A5, S100A10, OGA, SQLE, MAP3K13, RPSA, PDS5A, RBM15, LDLR, PLD3,
AHNAK2, CKAP2, IPMK, MACROH2A1, HAT1, LRP6, CAPZB, ARSL, CAMK1D, TK1, POTEF, PCSK7, NDUFAF2, SPTY2D1, KHSRP, MYH9, UBE2K, HADHA, AKR1B10, CELSR1, SERPINE2, PHACTR2, SRPK2, RPAP3, NR2F6,
FNBP1L, TMPO, RPL32, MARK3, PDSS1, EEF1D, EIF4G1, KDM5A, RBMS2, POU2F1, MEGF8, MIDN, SLC3A2, PRRC2C, PRPF40A, SLC19A1, PTMS, CENPB, IGFBP4, EVA1C, FUCA2, RRAS2, ABCB8, GSTCD, SLC38A9,
CTPS1, DMWD, REEP5, GAPDH, ERCC4, SLC39A14, REV1, BAZ1B, NDUFS4, STAT3, ADNP, CUEDC1, KRT8, FTL, P3H4, PAWR, TBCE, B3GAT3, RELL1, KLHL25, PPP1R12B, LRIG1, SPG21, CLU, ACTN4,
ZWILCH, POM121C, ZFR, GTF3C1, RPL39, RAB10, MICAL3, ZNF367, SLTM, XRCC5, HSD17B11, SMYD3, CEP350, CTCF, RNASEH1, NXN, DPP7, UBE2B, EP300, PCDH9, KRT18, LAMB1, ERCC3, ATP2B1, CHD1,
FXR1, RABEP1, LIMCH1, PLEC, DPP8, EXTL3, RAD17, STIP1, TIMM50, HMGA1, ARHGAP21, PLAAT3, MTCL1, NVL, SOX9, H2AZ2, RPS5, DCBLD2, MCM6, NUP153, CLIP4, HLA-A, ACAD10, TEAD1, SANBR,
KPNA2, FBXL5, CLN6, ETF1, GCLM, DAPK2, RAPGEF2, ARHGAP18, XPR1, SLF1, USP49, FADS2, CENPK, FLNB, NUP88, LDHB, ERC2, RPL37, PARD3B, RABL6, CLSPN, XPO1, MYL6, DSG2, PCLAF,
MPHOSPH8, DDX24, NPTN, MRPL30, SCD, FAM13B, YY1AP1, SFTPA2, CIAO3, CLASP1, RPL30, RPL8, SFPQ, ZDHHC9, SPINDOC, NR3C1, PDLIM5, RPL23, ZFYVE16, PDIA6, TGFBR2, RORA, ATAD2, RIPK2, ZFP36L1,
RPLP2, ENO1, CENPI, TSKU, DDX41, SAMD1, KAT6A, MPG, CSE1L, TPM4, VDAC2, ATP6V0D1, MYO1B, GCLC, UTP20, YWHAZ, CHCHD2, ALDH3B1, LUC7L3, TIAL1, ARHGAP11B, MMS22L, TOP2A, RNF43, TBC1D5,
LYRM4, DTL, H1-10, MPDU1, POLR1A, CCND1, HSP90AB1, PAIP2, ITSN2, CYP20A1, ATAD5, HSP90AA1, PTPRA, RPS19, ERBB2, SRFBP1, CLPTM1, EPB41L1, SFMBT2, VIRMA, ALPK1, BRI3BP, CLIP1, KTN1, ZNF33B,
SCRN1, BTG1, PARD6B, PHF14, HKDC1, RPLP0, SEMA3C, PRELID2, ATG7, LASP1, KPNB1, RPS4X, SPTBN1, RAB11FIP1, GNPDA1, NQO1, UHRF2, RASEF, ATP1A4, GALNT1, ZNHIT1, RICTOR, PUS7, MKI67, TMOD3,
TPM3, MRPL19, RPL15, STRN, KNL1, MCM5, DFFA, TCERG1, RPS7, SMAD3, RB1CC1, TUBA1B, DOCK10, BICC1, PLIN4, FASN, MTDH, RNF115, JAG1, EMC3, DDX17, NDUFA10, PRPF8, CCT7, CHD6,
PIGT, UBR3, DNAJC7, SLC2A1, MTG2, CCDC142, FBXW2, TXNRD1, SRC, PI4KA, PALLD, INVS, TMBIM6, ILF3, DCDC1, DSPP, ANAPC5, TANC1, SMURF1, ZSWIM6, MGST1, MAPKAP1, ZMYND8, PHF20L1, TRAM1,
RPLP1, LDHA, TM4SF1, TOR1AIP2, FBN2, LRPPRC, ANXA2, LBR, TRRAP, ANXA1, RNPEP, NUCKS1, TACC1, ZER1, OSBPL10, LRPAP1, BIRC5, ZNF609, MAP2K5, KDELR1, MYOF, PSMB3, AARS1, RAI14, CTSB

Down-regulated or lower (500):
NBEAL1, VPS13A, SEC23A, GPCPD1, PTP4A2, HELB, ABCC1, ITCH, CBFA2T2, RBM33, FNDC3B, SNRNP70, ETV6, ATRX, PSME4, CNTNAP3, AKT3, THRB, RND1, RPAP2, CYB5B, UNC13B, ACSL3, ASAP1, MED13L,
CEP95, APTX, RNF111, GPC6, SMARCA1, NEDD4, BEND7, WDFY3, SIPA1L3, SQSTM1, XRN2, CNNM2, UACA, TMED3, BMPR2, TCEA1, FBXL17, PTGS2, COL5A2, ATP6V1D, LPGAT1, EPB41L5, RRM2B, TMEM117, NCOA2,
PLEKHH2, ENOSF1, FGB, GLG1, WDPCP, NDUFB2, RSF1, IGF2BP3, RPS11, MIPOL1, MMAB, ZMIZ1, RBFOX3, USP32, TM9SF2, PAQR5, MYO1D, USP47, MPZL1, GALK2, ARL15, NOSTRIN, WWOX, MLPH, PMEPA1,
CP, PATJ, BICDL1, FOCAD, AFF1, MUC5AC, NFATC2IP, DYNC1H1, EXT1, CSTPP1, VSIG10, ATXN1, EIF5B, STK24, NUMB, PHC3, CACNB2, ABI2, SP3, NR6A1, NRP1, CALM2, SREBF2, TOGARAM1, PDSS2,
APLP2, UEVLD, PUM1, FAM107B, TANC2, CLIP2, MAP3K2, ANKRD44, DNAJC10, CNTNAP3B, NPC1, MRPS34, PSD3, FCHO2, MYO9A, PAN3, RAPH1, ERC1, TUBGCP3, PLA2R1, TMTC2, GLYR1, MED13, AP2A2, ATP1B1,
ELOVL6, DENND4A, SHANK2, SEC13, UBC, NDFIP1, BLTP2, MAP3K20, XIAP, GMDS, RAD51B, ENSA, R3HDM2, ARHGEF28, TFF1, PRKCSH, HDAC8, LIMS1, ZBTB20, MEF2A, NEMF, TRIT1, THSD4, IRS1, PTPN4,
SH3D19, UGDH, HECTD1, THADA, CTSL, PTPRK, SCAI, ADAMTS10, ABCD3, CAMSAP1, CACNA1D, FGD6, GNB1, PIP4K2A, TP53, COG4, CELF1, GPBP1L1, COMT, SUCLG2, ATXN2, GRAMD1B, PRKCA, UBE2Z, NPRL3,
ABCC2, TESC, NSD1, XPNPEP3, PRRC2B, TCF7L2, AKAP13, TNRC6A, ZNF236, EHBP1, CRTC3, USP36, KLHDC10, FHIT, PPP6R2, MACROD2, SPIDR, TFCP2, MEGF9, RBPMS, GNB5, YIPF4, DHX57, MARCHF7, ANKH,
USP34, NCOA6, AGAP1, LLGL2, PAPSS2, FBXW11, DYNC2I1, PIKFYVE, RABGAP1, TOP6BL, EFL1, MLLT10, SLC22A3, ACER3, RNF38, PPP1R13B, CHORDC1, NPAS2, ASPH, TP63, TCF7L1, MSI2, ANXA4, PPP4R1, SON,
SEC63, DAD1, SPRED2, CEP89, MFF, ECT2, ACBD6, EIF4G3, SHLD1, AK1, DHRS7B, ACAP2, RBM47, UBE4B, STRN3, ANKRD26, KANSL1, CD44, FTO, TBC1D8, TUBD1, ELF2, ROBO1, CCNY, MTUS1,
DSCAML1, HM13, UPF3B, CYP24A1, EFNA5, RCOR1, PPA2, SYAP1, KLF5, FN1, AVPI1, FAM234A, LRMDA, CCDC91, DZIP1, KANK1, CALCOCO2, BICD1, CRADD, MCU, ZNRF3, NDRG3, CYP4F3, ZNF618, RALY,
STIM1, HUWE1, SUPT16H, TRIP12, PDE6D, CHD9, TTC17, ADAM17, CTBP2, RSRC2, ABCC4, HP1BP3, WASF2, RPL38, KMT2E, DNAAF9, PAPPA, PCDHB16, SMAD2, UBE2D2, TPR, HMGA2, NF1, MGLL, HDAC4,
KANSL3, CCDC82, DAPK1, PRSS3, PDE4B, WDFY2, PTCD3, PLXNA2, FAM120B, ASH1L, FANCA, RSRC1, NUDC, ZCCHC7, BCL2L1, LARS2, ATP2A2, PRR14L, EDF1, PLCB4, CNTN1, ARHGAP42, LUC7L, RHOBTB1, TNRC18,
ELOC, ARHGAP26, PLD5, MAPK6, CEP78, MYO19, SIPA1L1, GTF3C2, CEMIP2, ANKRD11, ETNK1, MKLN1, MRTFA, HPGD, BRAF, NRAS, ZMYM2, MRNIP, LMBR1, GATAD2B, WDR11, NCOR1, GALM, KSR1, KCNT2,
OSBP, RPL10A, HERC1, FRMD3, TNFRSF10B, PPFIA1, CDKL5, EML2, PPARG, PECR, BCAS3, OPHN1, SLC39A11, JARID2, TAOK1, FNBP1, SEPTIN6, ARF4, FAM168A, NSD3, ELL2, PDIA4, MAP3K14, AVL9, PCNX2,
PIBF1, PDE7B, NCOR2, PDXDC1, KIF16B, KHDC4, SMOX, ARID4B, ARHGEF3, PTPRM, SMURF2, FAM133B, FMNL2, CACNA2D1, WWP1, PUM2, SVIL, CACNG8, ATXN3, CDS2, PACS1, PTGR1, CD46, PYGO1, TOM1L2,
TAF1, EIF2AK3, SNAP25, UNK, NBAS, SLC44A1, ARHGEF2, PDE10A, MBD5, SYT1, RNF24, ZFAND6, ZRANB3, DLGAP4, VPS8, MUC5B, RASSF8, COMMD1, TP53I3, ITGAV, PDZD8, CEACAM6, HGS, AUTS2, MAP4K3,
CPNE8, SLC20A2, MYO10, PTK2, GRN, ATP1B3, RPS20, GBE1, SFXN5, ACACA, ZNF280D, BMPR1B, RPL26, C2CD5, TACC2, DNM1, APP, UBE2H, SSR1, TFPI, NT5C2, PTPN12, ZBTB7A, PDE8A, RAP1GDS1,
TATDN1, GRID1, C5, FILIP1, RHPN2, UBE2E2, AP1S3, NFAT5, COBL, BPTF, NCOA3, HLA-DMB, OLA1, SPNS1, HSPA9, CUX1, AHI1, ATP5MC2, SART3, EIF3B, DHRS3, KYNU, RNF149, MDM2, PBRM1,
RAB2A, ITGA2, AZIN2, TNFSF15, UPF2, ABCC3, NCOA7, HNRNPC, VPS13C, YY1, IRS2, THSD7A, VCAN, MYO1E, POC1B, TRNT1, ARFGEF1, CCDC88A, USP8, CTNND1, FOXP1, POGZ, ITGB5, MPHOSPH9, DARS1
